# MFSD3

Organism: Homo sapiens
Source: Harmonizome dataset CM4AI KOLF21J CRISPRi Gene Perturbation Atlas
Set type: gene perturbation
Association: gene-gene perturbation associations by differential expression of gene A following perturbation of gene B
Measurement: gene expression by RNA-seq

major facilitator superfamily domain containing 3.  (NCBI Entrez Gene Database, 113655)

Increased expression (212):
LBHD1, PKP1, SOX14, HORMAD1, RIMBP2, TNFSF14, PEAR1, BLK, CES5A, CRB1, MAGEA6, ALOX15, ARHGDIB, P2RY2, HLF, STKLD1, SLC6A5, SLC5A7, FAM167A, LIPH, FAM90A1, CEP295NL, MMP20, AVP, JCHAIN,
SLC22A7, NRSN1, CHTF8, R3HDML, LKAAEAR1, OR5V1, WNT8B, NPIPA3, GRIA2, GABRA6, LBP, DIRAS3, PBOV1, WDR5B, LRTM3, KCNE1, GPD1, COXFA4L3, UNC93A, YIPF7, VN1R1, PLN, SLC2A2, ADRB3, ASB4,
OR52E5, ZAR1, C3AR1, H2BC1, LOC114841035, LRRC8C-DT, IRF2-DT, DEFB109B, MINAR2, GK3, GUCY1A1, CCN3, SPATA22, MAGIX, TMEM235, CCR6, VSX2, TNFRSF19, TEX101, CCDC17, TMIE, PCDHB11, C1orf162, NHLRC1, FAM186B,
PRDM6, SYT15, CNTN6, PABPC1L2A, TAS1R1, SAMD15, CDKN2A, CCR8, PCDHA7, KRT17, BTNL9, ARR3, CRYBB2, CXCR2, SPATA4, MAB21L1, FAM209B, DRD5, TNR, UBQLNL, EFCAB3, CPO, KLF1, KRT3, A3GALT2,
TMEM132E, ZNF132, AKR1B15, MRLN, LMOD2, ALOXE3, GCGR, CFAP126, MYLK2, OR13G1, ABLIM3, LMX1B, LRRN4, SFTA2, CTSE, OTOP2, DLX2, CDK20, CYP26B1, ZCCHC12, P2RX3, PRDM9, RELN, ZC3H11D, WNK3,
FCER1G, CIDEC, IL17B, OR14A2, RNF224, HTR4, LRRC31, UGT1A8, BIN2, ZBED6, TGM2, PATE2, PSORS1C1, NUTM2B, ABCD1, PRAM1, FGF16, ADAM29, GLT6D1, WDFY4, ZNF784, PDE6C, LEKR1, ABCF3, RAB2A,
CASTOR1, REN, CCN2, PNPLA4, IKZF5, OSBP, NRL, ZDHHC5, PSPH, CDT1, PDIA3, STARD13, BRAP, IRF2BP2, ZNF365, PELI3, GMNN, ATF5, C1orf53, KCNK7, GPRC5A, PRRT4, MAP1A, SLC23A1, IRF4,
RASA4B, SENP5, GPN1, ADPRS, HNRNPH3, POPDC3, ESPL1, SBF1, HOOK3, RAB43, TFG, PTPN1, ARAF, GNG12, MAPKAPK3, GIGYF1, FSCN1, FBXO44, IGFBP4, CACHD1, VCL, RWDD2B, PEX11A, LGALS3, ADGRD2,
DNAI1, MRPS31, PAK1, FAN1, KIAA1958, PDZRN3, GSN, CAMK1D, CAPZB, ARID3A, ZNF189, PUDP

Decreased expression (110):
- PNCK (pregnancy up-regulated nonubiquitous CaM kinase)
- EBF4 (EBF transcription factor 4)
- BEST1 (bestrophin 1)
- PAQR4 (progestin and adipoQ receptor family member 4)
- DRD3 (dopamine receptor D3)
- LTB (lymphotoxin beta)
- TBC1D9 (TBC1 domain family member 9)
- CRYBB3 (crystallin beta B3)
- CLDN23 (claudin 23)
- MYL5 (myosin light chain 5)
- LOC122526780 (uncharacterized LOC122526780)
- GAD1 (glutamate decarboxylase 1)
- HES7 (hes family bHLH transcription factor 7)
- FCGR2A (Fc gamma receptor IIa)
- NFE2 (nuclear factor, erythroid 2)
- PSD2 (pleckstrin and Sec7 domain containing 2)
- ERAS (ES cell expressed Ras)
- FPR3 (formyl peptide receptor 3)
- VWA3A (von Willebrand factor A domain containing 3A)
- GALNTL5 (polypeptide N-acetylgalactosaminyltransferase like 5)
- CD300A (CD300a molecule)
- FYB2 (FYN binding protein 2)
- SERPINB4 (serpin family B member 4)
- C11orf42 (chromosome 11 open reading frame 42)
- HLA-G (major histocompatibility complex, class I, G)
- CFAP206 (cilia and flagella associated protein 206)
- C5orf58 (chromosome 5 open reading frame 58)
- GDPD4 (glycerophosphodiester phosphodiesterase domain containing 4)
- PON1 (paraoxonase 1)
- OTOF (otoferlin)
- XKRX (XK related X-linked)
- GNG13 (G protein subunit gamma 13)
- NLRP6 (NLR family pyrin domain containing 6)
- MYO3B (myosin IIIB)
- SRSF11 (serine and arginine rich splicing factor 11)
- USP18 (ubiquitin specific peptidase 18)
- DSC3 (desmocollin 3)
- NUTM2E (NUT family member 2E)
- SUV39H1 (SUV39H1 histone lysine methyltransferase)
- BMP1 (bone morphogenetic protein 1)
- SACM1L (SAC1 like phosphatidylinositide phosphatase)
- RANBP10 (RAN binding protein 10)
- RBPMS2 (RNA binding protein, mRNA processing factor 2)
- RILP (Rab interacting lysosomal protein)
- HDHD2 (haloacid dehalogenase like hydrolase domain containing 2)
- ZNF486 (zinc finger protein 486)
- DNASE2 (deoxyribonuclease 2, lysosomal)
- BEX5 (brain expressed X-linked 5)
- GLA (galactosidase alpha)
- ELMOD3 (ELMO domain containing 3)
- NASP (nuclear autoantigenic sperm protein)
- MRPL47 (mitochondrial ribosomal protein L47)
- MRPL51 (mitochondrial ribosomal protein L51)
- KLF10 (KLF transcription factor 10)
- PDCD10 (programmed cell death 10)
- CAPRIN1 (cell cycle associated protein 1)
- NEU1 (neuraminidase 1)
- ZNF559 (zinc finger protein 559)
- PPP1R7 (protein phosphatase 1 regulatory subunit 7)
- JARID2 (jumonji and AT-rich interaction domain containing 2)
- MOB2 (MOB kinase activator 2)
- C1S (complement C1s)
- TMEM63C (transmembrane protein 63C)
- SLC30A10 (solute carrier family 30 member 10)
- ARLN (allregulin)
- PRPF31 (pre-mRNA processing factor 31)
- COMMD7 (COMM domain containing 7)
- CBX4 (chromobox 4)
- SCIMP (SLP adaptor and CSK interacting membrane protein)
- PTGDS (prostaglandin D2 synthase)
- SAP25 (Sin3A associated protein 25)
- CORT (cortistatin)
- POMGNT1 (protein O-linked mannose N-acetylglucosaminyltransferase 1 (beta 1,2-))
- LMO2 (LIM domain only 2)
- FNTB (farnesyltransferase, CAAX box, subunit beta)
- TMEM139 (transmembrane protein 139)
- LINGO3 (leucine rich repeat and Ig domain containing 3)
- OAZ1 (ornithine decarboxylase antizyme 1)
- MAPKAPK5 (MAPK activated protein kinase 5)
- GLB1L (galactosidase beta 1 like)
- KCTD14 (potassium channel tetramerization domain containing 14)
- USP47 (ubiquitin specific peptidase 47)
- SPRY3 (sprouty RTK signaling antagonist 3)
- LIF (LIF interleukin 6 family cytokine)
- CORO1B (coronin 1B)
- LRRC4C (leucine rich repeat containing 4C)
- CAPZA2 (capping actin protein of muscle Z-line subunit alpha 2)
- BOLL (boule RNA binding protein)
- CACNG2 (calcium voltage-gated channel auxiliary subunit gamma 2)
- VASN (vasorin)
- SHOC1 (shortage in chiasmata 1)
- PANX2 (pannexin 2)
- SEC63 (SEC63 protein translocation regulator)
- ACTR2 (actin related protein 2)
- ARPC1B (actin related protein 2/3 complex subunit 1B)
- ZNF331 (zinc finger protein 331)
- COL26A1 (collagen type XXVI alpha 1 chain)
- LITAF (lipopolysaccharide induced TNF factor)
- HMGN1 (high mobility group nucleosome binding domain 1)
- GMCL1 (germ cell-less 1, spermatogenesis associated)
- GPD1L (glycerol-3-phosphate dehydrogenase 1 like)
- SRCAP (Snf2 related CREBBP activator protein)
- PCNX1 (pecanex 1)
- PSD (pleckstrin and Sec7 domain containing)
- PALS2 (protein associated with LIN7 2, MAGUK p55 family member)
- SP140 (SP140 nuclear body protein)
- OPA1 (OPA1 mitochondrial dynamin like GTPase)
- PRPSAP1 (phosphoribosyl pyrophosphate synthetase associated protein 1)
- ACTR3 (actin related protein 3)
- PHLDB2 (pleckstrin homology like domain family B member 2)
